BRD-K98143437_SB-239063_PC3_24_h_0.04_um
Homo sapiens, Harmonizome dataset LINCS L1000 CMAP Signatures of Differentially Expressed Genes for Small Molecules

Set type: small molecule perturbation
Association: gene-small molecule associations by differential expression of gene following small molecule perturbation
Measurement: gene expression by L1000 assay

Increased expression (23):
1060P11.3, ADIRF, APOBEC3B, CLU, COMP, DEFB1, DNAJC12, EFHD1, EGR1, EIF5A, EPB41L3, IRS2, IRX5, MFAP5, MSX1, OAT, PLS1, RRAGD, RRS1, SFRP4, THBS1, TSKU, UCHL1

Decreased expression (19):
- DDX3Y (DEAD-box helicase 3 Y-linked)
- DHRS9 (dehydrogenase/reductase 9)
- CHI3L1 (chitinase 3 like 1)
- KTN1 (kinectin 1)
- PHLDA1 (pleckstrin homology like domain family A member 1)
- NELL2 (neural EGFL like 2)
- PEG3 (paternally expressed 3)
- FST (follistatin)
- A2M (alpha-2-macroglobulin)
- DENND1B (DENN domain containing 1B)
- ZFP36L2 (ZFP36 like 2 zinc finger CCCH-type)
- DHRS2 (dehydrogenase/reductase 2)
- TIMM9 (translocase of inner mitochondrial membrane 9)
- RPS4Y1 (ribosomal protein S4 Y-linked 1)
- ARHGDIB (Rho GDP dissociation inhibitor beta)
- NEFL (neurofilament light chain)
- IFI16 (interferon gamma inducible protein 16)
- IPO13 (importin 13)
- SPOCK2 (SPARC (osteonectin), cwcv and kazal like domains proteoglycan 2)
